# CPC016 ASC 24H-irinotecan hydrochloride trihydrate-10.0

Organism: Homo sapiens
Source: Enrichr library LINCS L1000 Chem Pert
Set type: genes differentially expressed after treatment with a drug or compound
Resource: https://clue.io/

Up-regulated or higher (77):
- NALF2 (NALCN channel auxiliary factor 2)
- CEP164 (centrosomal protein 164)
- SLC25A46 (solute carrier family 25 member 46)
- CLDN7 (claudin 7)
- ANO2 (anoctamin 2)
- SUGCT (succinyl-CoA:glutarate-CoA transferase)
- NRG1 (neuregulin 1)
- DDIT4 (DNA damage inducible transcript 4)
- DAG1 (dystroglycan 1)
- ABCA5 (ATP binding cassette subfamily A member 5)
- NOS3 (nitric oxide synthase 3)
- CROCC (ciliary rootlet coiled-coil, rootletin)
- GNL3L (G protein nucleolar 3 like)
- HSF1 (heat shock transcription factor 1)
- NOX5 (NADPH oxidase 5)
- BSPRY (B-box and SPRY domain containing)
- DPM2 (dolichyl-phosphate mannosyltransferase subunit 2, regulatory)
- CCL18 (C-C motif chemokine ligand 18)
- CTDSP2 (CTD small phosphatase 2)
- CHMP6 (charged multivesicular body protein 6)
- DGCR6L (DiGeorge syndrome critical region gene 6 like)
- DERA (deoxyribose-phosphate aldolase)
- DHRS12 (dehydrogenase/reductase 12)
- GZMH (granzyme H)
- CCL25 (C-C motif chemokine ligand 25)
- UBE2C (ubiquitin conjugating enzyme E2 C)
- GALNS (galactosamine (N-acetyl)-6-sulfatase)
- FGFR2 (fibroblast growth factor receptor 2)
- UBQLN2 (ubiquilin 2)
- ABCG1 (ATP binding cassette subfamily G member 1)
- P4HTM (prolyl 4-hydroxylase, transmembrane)
- DNAAF2 (dynein axonemal assembly factor 2)
- NREP (neuronal regeneration related protein)
- BAX (BCL2 associated X, apoptosis regulator)
- PPP1R17 (protein phosphatase 1 regulatory subunit 17)
- APOE (apolipoprotein E)
- ANO1 (anoctamin 1)
- ITCH (itchy E3 ubiquitin protein ligase)
- NOX4 (NADPH oxidase 4)
- BZW1 (basic leucine zipper and W2 domains 1)
- ATP5PO (ATP synthase peripheral stalk subunit OSCP)
- ARL4A (ARF like GTPase 4A)
- CARMIL1 (capping protein regulator and myosin 1 linker 1)
- TMEM109 (transmembrane protein 109)
- MTERF3 (mitochondrial transcription termination factor 3)
- CREBL2 (cAMP responsive element binding protein like 2)
- FAM163A (family with sequence similarity 163 member A)
- ABCA6 (ATP binding cassette subfamily A member 6)
- CREB3L1 (cAMP responsive element binding protein 3 like 1)
- CACNA1I (calcium voltage-gated channel subunit alpha1 I)
- GYS1 (glycogen synthase 1)
- ARHGEF6 (Rac/Cdc42 guanine nucleotide exchange factor 6)
- PHKB (phosphorylase kinase regulatory subunit beta)
- CCDC177 (coiled-coil domain containing 177)
- C6orf62 (chromosome 6 open reading frame 62)
- CEP135 (centrosomal protein 135)
- CEP83 (centrosomal protein 83)
- HOMER2 (homer scaffold protein 2)
- ATG9A (autophagy related 9A)
- CNOT4 (CCR4-NOT transcription complex subunit 4)
- ADCYAP1 (adenylate cyclase activating polypeptide 1)
- ABHD2 (abhydrolase domain containing 2, acylglycerol lipase)
- EXT1 (exostosin glycosyltransferase 1)
- LDAH (lipid droplet associated hydrolase)
- NR1H2 (nuclear receptor subfamily 1 group H member 2)
- DDB2 (damage specific DNA binding protein 2)
- BABAM2 (BRISC and BRCA1 A complex member 2)
- FOXC2 (forkhead box C2)
- GREM2 (gremlin 2, DAN family BMP antagonist)
- GZMA (granzyme A)
- AKAP13 (A-kinase anchoring protein 13)
- LBR (lamin B receptor)
- NFE2L2 (NFE2 like bZIP transcription factor 2)
- CHCHD7 (coiled-coil-helix-coiled-coil-helix domain containing 7)
- CAPN3 (calpain 3)
- ENC1 (ectodermal-neural cortex 1)
- TCERG1 (transcription elongation regulator 1)

Down-regulated or lower (108):
AP3S2, NPR2, ZNHIT3, SIGLEC8, COPS7B, ABI2, NPY, DSG2, HBS1L, PMP22, PRRC2A, KCNQ2, AMZ2, CASKIN2, ALDH6A1, DUSP3, ARHGAP35, GJB5, NPEPL1, CCZ1, ST3GAL6, ZYX, ZSCAN12, ARHGAP32, ADSL,
DLEC1, ITGB3, IKBKE, BAZ2A, MPP3, PAK4, TIMM17B, ACO2, IGHM, ATP8A1, ALG12, ATF2, SPP1, RPA1, KIAA0509, ACTL6B, ZNHIT2, ARHGAP33, NR2F6, BCLAF1, MEAK7, XIST, ZNF79, PKLR, NPBWR2,
CLEC7A, CLTA, ATP8B2, MARCKS, COX11, APEH, REEP4, IL16, EIF5A, NRTN, DEFB1, BATF, CBFA2T2, AMT, BAD, NRXN2, CIZ1, ZNHIT6, SPICE1, RREB1, TP53BP2, ATP5PB, EPS8, COPS8, CDKL3,
ATP6V1F, CD52, GRM5, ACTR5, H2BC5, CXCR5, ZSCAN16, KIAA0513, MYL9, GM2A, PPFIBP2, DLGAP1, PNLIPRP2, FZD1, ALDH18A1, PEX5, PPIA, EFCAB14, ZNF783, KLHL20, CCT8L2, ZNF787, ERBB2, JMJD7, IKBKB,
GLP2R, CAPNS1, PMPCA, OR7E47P, HBB, ISG20, NEU2, TARBP1
